GSE149294 Ctrl-vs-Dox Hs GlutealAdipocytes
Homo sapiens, Enrichr library Diabetes Perturbations GEO 2022

Study: GSE149294
Set type: genes differentially expressed in disease samples or models against controls
Resource: https://appyters.maayanlab.cloud/#/Gene_Expression_T2D_Signatures

Down-regulated or lower (167):
FCRL6, KDR, SLC17A8, MAGEA1, TMEM210, SLC47A2, KRT80, TBC1D3C, SPI1, SNAP25, TMEM52B, RIPPLY2, GRHL2, CRHBP, SERPINB10, AANAT, PPEF1, FGF18, GNG4, HTR2C, SPINK5, MUC5AC, SLCO1A2, RASAL1, TMEM92,
ZNF709, TESC, LRRC36, TDRD12, STMN2, CRIPTO3, KRTAP4-16, AMY1B, KBTBD11, CEACAM20, FAIM2, NPAS3, NUTM1, TNFRSF4, FCGR3A, SLC8A2, PADI4, CLEC7A, CPXM2, SLCO5A1, COLEC10, OVOL3, IMPG1, PLA2G4D, PGBD3,
CRH, KRT34, LMO1, LRRC37A, SYCP2L, SPACA4, CCDC3, FGF21, SPINK6, CD70, SERPINB12, CFAP45, SLC12A5, MYADML2, RLBP1, IL12B, LGALS2, PRLR, AMY1A, MDFI, HEMGN, SLITRK2, DUOX2, GPR75-ASB3, HSFX2,
LINGO1, GRM4, GOLGA8Q, RNASE7, CRB3, PP2D1, SNTG1, DCLK3, FNDC8, XKR7, A3GALT2, KIF26A, TEX101, RGPD2, MPZL3, ACTBL2, LGI1, MYO16, CLCNKB, MC2R, GALNT18, CLEC18C, GABRA2, TRIM39-RPP21, PIEZO2,
DIRAS2, C1QL4, LMX1A, MYL10, LMX1B, DLX3, CEACAM5, SLIT1, NPIPB7, TULP2, SHOX, OR51E2, ANKRD20A1, MIA2, NEU4, PAGE5, NKAIN2, C2CD4B, CD84, SNTN, FAM153A, TEX19, CTSW, RAB19, KCNA4,
EFCC1, STK32B, PTPRCAP, FCGR2B, HSH2D, TPD52, TGM4, PKP1, TTC9B, TSHZ2, KLKB1, LRTM2, RAD51AP2, TNFRSF6B, TSPAN7, NR5A2, SACK1A, GNRH2, ADAP2, ANO9, FGFBP2, CHMP4C, SYT13, CTAGE8, RIMBP3C,
STON2, CFTR, KCND3, CADPS2, RASGEF1A, VAV3, C4BPA, HEPACAM2, MMP21, LINGO3, ARL13A, NEFM, MGAM, KRT86, FER1L6, ATP13A4, FAM209A
